CPC013 MCF7 6H-BRD-K22096725-10.0
Homo sapiens, Enrichr library LINCS L1000 Chem Pert

Set type: genes differentially expressed after treatment with a drug or compound
Resource: https://clue.io/

Up-regulated or higher (20):
- MMP1 (matrix metallopeptidase 1)
- CCL19 (C-C motif chemokine ligand 19)
- CFAP68 (cilia and flagella associated protein 68)
- ACTL7A (actin like 7A)
- SH3BP5 (SH3 domain binding protein 5)
- CUL4B (cullin 4B)
- CHMP1B (charged multivesicular body protein 1B)
- CEP85 (centrosomal protein 85)
- FAIM (Fas apoptotic inhibitory molecule)
- CARMIL1 (capping protein regulator and myosin 1 linker 1)
- PGM1 (phosphoglucomutase 1)
- BHLHE40 (basic helix-loop-helix family member e40)
- SMNDC1 (survival motor neuron domain containing 1)
- IFNA2 (interferon alpha 2)
- QTGAL (queuosine-tRNA galactosyltransferase)
- AMACR (alpha-methylacyl-CoA racemase)
- SYK (spleen associated tyrosine kinase)
- FERMT2 (FERM domain containing kindlin 2)
- ITGB4 (integrin subunit beta 4)
- AMDHD2 (amidohydrolase domain containing 2)

Down-regulated or lower (21):
ARHGAP12, BEX4, CA12, CXCL2, DGKE, DSG2, FAM163A, FN1, GJB3, ITGA2, ITGB3BP, LINC00588, NOTCH1, NTRK2, QKI, TRIB1, ZSCAN18, ZSCAN2, ZSCAN5A, ZWILCH, ZWINT
